Gene set: CRCGN014_HEPG2_24H:C22
Species: Homo sapiens
Database: Harmonizome dataset Carcinogenome Chemical Perturbation Carcinogenicity Signatures
Description: lithocholic-acid 39.8 um perturbation at 24 h in HEPG2 (Carcinogenome)
Set type: small molecule perturbation
Association: gene-small molecule perturbation associations by differential expression of gene following small molecule perturbation
Measurement: gene expression by L1000 assay

Increased expression (59):
- PPP1R13B (protein phosphatase 1 regulatory subunit 13B)
- HERC6 (HECT and RLD domain containing E3 ubiquitin protein ligase family member 6)
- ADGRE5 (adhesion G protein-coupled receptor E5)
- ABCC5 (ATP binding cassette subfamily C member 5)
- CXCL2 (C-X-C motif chemokine ligand 2)
- CNPY3 (canopy FGF signaling regulator 3)
- CARMIL1 (capping protein regulator and myosin 1 linker 1)
- PRKCH (protein kinase C eta)
- C2CD2 (C2 calcium dependent domain containing 2)
- NOTCH1 (notch receptor 1)
- BZW2 (basic leucine zipper and W2 domains 2)
- P4HTM (prolyl 4-hydroxylase, transmembrane)
- MAPKAPK5 (MAPK activated protein kinase 5)
- GFOD1 (Gfo/Idh/MocA-like oxidoreductase domain containing 1)
- SFTPB (surfactant protein B)
- MX1 (MX dynamin like GTPase 1)
- SLC75A1 (solute carrier family 75 member 1)
- PLSCR1 (phospholipid scramblase 1)
- ATP11B (ATPase phospholipid transporting 11B (putative))
- INPP4B (inositol polyphosphate-4-phosphatase type II B)
- OAS2 (2'-5'-oligoadenylate synthetase 2)
- KIFBP (kinesin family binding protein)
- WDR7 (WD repeat domain 7)
- IKZF1 (IKAROS family zinc finger 1)
- ADRB2 (adrenoceptor beta 2)
- CLPX (caseinolytic mitochondrial matrix peptidase chaperone subunit X)
- ISG15 (ISG15 ubiquitin like modifier)
- CCL2 (C-C motif chemokine ligand 2)
- PRR15L (proline rich 15 like)
- IFI44L (interferon induced protein 44 like)
- XAF1 (XIAP associated factor 1)
- GRB10 (growth factor receptor bound protein 10)
- RAB21 (RAB21, member RAS oncogene family)
- IFNAR1 (interferon alpha and beta receptor subunit 1)
- SQOR (sulfide quinone oxidoreductase)
- PACSIN3 (protein kinase C and casein kinase substrate in neurons 3)
- MCOLN1 (mucolipin TRP cation channel 1)
- EDN1 (endothelin 1)
- CBR3 (carbonyl reductase 3)
- SNAP25 (synaptosome associated protein 25)
- PPARG (peroxisome proliferator activated receptor gamma)
- PNKP (polynucleotide kinase 3'-phosphatase)
- TATDN2 (TatD DNase domain containing 2)
- HDGFL3 (HDGF like 3)
- TREM1 (triggering receptor expressed on myeloid cells 1)
- TUBB6 (tubulin beta 6 class V)
- DOK2 (docking protein 2)
- MVP (major vault protein)
- IFI6 (interferon alpha inducible protein 6)
- BACE2 (beta-secretase 2)
- GSTA1 (glutathione S-transferase alpha 1)
- PIGB (phosphatidylinositol glycan anchor biosynthesis class B)
- OASL (2'-5'-oligoadenylate synthetase like)
- IFI44 (interferon induced protein 44)
- CCP110 (centriolar coiled-coil protein 110)
- OAS3 (2'-5'-oligoadenylate synthetase 3)
- RSAD2 (radical S-adenosyl methionine domain containing 2)
- FMO3 (flavin containing dimethylaniline monoxygenase 3)
- GLRX (glutaredoxin)

Decreased expression (38):
LDHD KDM3A PCNA NGRN CCNB2 FBXL12 PKIG CCDC86 TCTN1 FGFR4 HMGCS1 ITGAE CDKN1B MTA1 IDH1 TM9SF3 HERPUD1 ADI1 CASP7 DNM1L CD320 ZDHHC6 MRPS2 PLEKHJ1 PTCD1
ALDOC SLC7A5 MVD FADS2 ISCU PSMD10 CETN2 FHL2 PSRC1 NCK1 HMGCR KCTD7 B4GAT1
